Organism: Homo sapiens
Source: Enrichr library Old CMAP
Set type: genes differentially expressed after treatment with a drug or compound
Resource: http://www.broadinstitute.org/cmap/

Up-regulated or higher (100):
- SEPTIN9
- ABCB6 (ATP binding cassette subfamily B member 6 (LAN blood group))
- ADRA1A (adrenoceptor alpha 1A)
- AGER (advanced glycosylation end-product specific receptor)
- AOX1 (aldehyde oxidase 1)
- ASAP3 (ArfGAP with SH3 domain, ankyrin repeat and PH domain 3)
- B3GALT2 (beta-1,3-galactosyltransferase 2)
- B4GALT1 (beta-1,4-galactosyltransferase 1)
- BNC2 (basonuclin zinc finger protein 2)
- BRSK2 (BR serine/threonine kinase 2)
- CACNB4 (calcium voltage-gated channel auxiliary subunit beta 4)
- CADM3 (cell adhesion molecule 3)
- CCDC92 (coiled-coil domain containing 92)
- CCL20 (C-C motif chemokine ligand 20)
- CD6 (CD6 molecule)
- CD68 (CD68 molecule)
- CIITA (class II major histocompatibility complex transactivator)
- CLDN3 (claudin 3)
- COL14A1 (collagen type XIV alpha 1 chain)
- COL6A1 (collagen type VI alpha 1 chain)
- CRYBG2 (crystallin beta-gamma domain containing 2)
- CSHL1 (chorionic somatomammotropin hormone like 1)
- CST1 (cystatin SN)
- CTLA4 (cytotoxic T-lymphocyte associated protein 4)
- CYP2E1 (cytochrome P450 family 2 subfamily E member 1)
- DNAJC28 (DnaJ heat shock protein family (Hsp40) member C28)
- DOCK9 (dedicator of cytokinesis 9)
- EDDM3A (epididymal protein 3A)
- EGOT (eosinophil granule ontogeny transcript)
- FARP1 (FERM, ARH/RhoGEF and pleckstrin domain protein 1)
- FGF18 (fibroblast growth factor 18)
- FLJ11292
- FLT3LG (fms related receptor tyrosine kinase 3 ligand)
- FXYD2 (FXYD domain containing ion transport regulator 2)
- G3BP1 (G3BP stress granule assembly factor 1)
- GABBR2 (gamma-aminobutyric acid type B receptor subunit 2)
- GNA11 (G protein subunit alpha 11)
- GPX2 (glutathione peroxidase 2)
- H2AC18 (H2A clustered histone 18)
- H2BC8 (H2B clustered histone 8)
- H3C1 (H3 clustered histone 1)
- HOXB3 (homeobox B3)
- HOXB9 (homeobox B9)
- HOXD13 (homeobox D13)
- IFITM1 (interferon induced transmembrane protein 1)
- IGHD (immunoglobulin heavy constant delta)
- IL1RN (interleukin 1 receptor antagonist)
- IL7 (interleukin 7)
- KRT33A (keratin 33A)
- LARP7 (La ribonucleoprotein 7, transcriptional regulator)
- LOC100288679
- LOC100288944
- MFAP3L (microfibril associated protein 3 like)
- MIR622 (microRNA 622)
- MRC2 (mannose receptor C-type 2)
- MUC5AC (mucin 5AC, oligomeric mucus/gel-forming)
- MYLK (myosin light chain kinase)
- NEUROD1 (neuronal differentiation 1)
- NFKBIB (NFKB inhibitor beta)
- NOS1AP (nitric oxide synthase 1 adaptor protein)
- NR2F2 (nuclear receptor subfamily 2 group F member 2)
- NTN1 (netrin 1)
- NUDT11 (nudix hydrolase 11)
- OMD (osteomodulin)
- PCDHB17P (protocadherin beta 17 pseudogene)
- PHYHIP (phytanoyl-CoA 2-hydroxylase interacting protein)
- PKD2L2 (polycystin 2 like 2, transient receptor potential cation channel)
- PLCH1 (phospholipase C eta 1)
- PLIN2 (perilipin 2)
- PRKG2 (protein kinase cGMP-dependent 2)
- PRUNE2 (prune homolog 2 with BCH domain)
- RAB26 (RAB26, member RAS oncogene family)
- RAB27B (RAB27B, member RAS oncogene family)
- RAPGEFL1 (Rap guanine nucleotide exchange factor like 1)
- RAPSN (receptor associated protein of the synapse)
- REM1 (RRAD and GEM like GTPase 1)
- RIBC2 (RIB43A domain with coiled-coils 2)
- SCN2B (sodium voltage-gated channel beta subunit 2)
- SFRP5 (secreted frizzled related protein 5)
- SIX3 (SIX homeobox 3)
- SLC16A6 (solute carrier family 16 member 6)
- SLC22A7 (solute carrier family 22 member 7)
- SLC34A2 (solute carrier family 34 member 2)
- SLC9A2 (solute carrier family 9 member A2)
- SNCG (synuclein gamma)
- SOX2 (SRY-box transcription factor 2)
- SOX21 (SRY-box transcription factor 21)
- SPRR2B (small proline rich protein 2B)
- SSX1 (SSX family member 1)
- SUPT20H (SPT20 homolog, SAGA complex component)
- TIMM8A (translocase of inner mitochondrial membrane 8A)
- TMEM212 (transmembrane protein 212)
- TRD (T cell receptor delta locus)
- TRIM62 (tripartite motif containing 62)
- TYR (tyrosinase)
- WSCD1 (WSC domain sialate O sulfotransferase 1)
- YLPM1 (YLP motif containing 1)
- ZNF235 (zinc finger protein 235)
- ZNF440 (zinc finger protein 440)
- ZXDB (zinc finger X-linked duplicated B)

Down-regulated or lower (100):
ACTR8, APOLD1, ARID5B, ASTE1, BAMBI, BMAL2, BOLA1, BPNT2, C11orf71, C17orf75, CA5BP1, CBL, CCDC47, CENPA, CEP70, CLDN15, COA7, COG4, COX16, CPSF7, CRYBB2P1, CWF19L1, DDX60, DENND1A, DGAT1,
DHDDS, DNAJC7, DOLK, EEF2KMT, F13A1, FBXL6, GAR1, GLMN, GPALPP1, GRAMD1B, GRB2, GTF2H2B, GTF2I, HSPBP1, IKZF5, INPP5E, KIF23, KIFC1, LIN7A, MCRS1, METTL2B, MINDY1, MINDY3, MRM1, MRPL28,
NAPG, NMRK1, NPL, NR1D2, NR1H2, NRBF2, NUBPL, NUDT2, NUTF2, OSGEPL1, PIM2, PJA1, PLA2G12A, PRKAR2B, RANGAP1, RBM28, RBM47, RIDA, RPAP1, RPIA, RPL23AP7, S1PR4, SCRIB, SENP2, SERINC5,
SIRAL2, SIRT7, SLC25A22, SLC9A8, SMG1, SPR, ST3GAL5, TAF15, TARBP2, TIPARP, TMEM115, TMEM134, TMEM164, TMEM62, TRMU, TSPOAP1, UEVLD, UGGT1, ULK1, USP5, ZFTA, ZNF33B, ZNF692, ZNF770, ZNF83

Set: levonorgestrel-2547
